# Cycloserine

Organism: Homo sapiens
Source: Enrichr library LINCS L1000 Chem Pert Consensus Sigs
Set type: genes differentially expressed after treatment with a drug or compound
Resource: https://maayanlab.cloud/sigcom-lincs/#/Download

Up-regulated or higher (245):
CHEK2, SIX2, UGT2B28, TFRC, PRKCB, HOXC6, BRD1, PRKAR2B, PTGER4, PF4, PTPRM, CD247, LAMB1, INSR, PSMD2, PAX6, IL7R, TFPI, USP11, CHST2, FOXO4, DGKD, CYBA, CCN3, PCDH9,
ABCA3, KYNU, TCN1, NRCAM, NID2, EML3, RCN1, TPK1, PTX3, IL13RA2, RAB27A, HDHD5, AP1S2, TCL1A, GNPTAB, PRKCA, SHOX2, BCR, MEIS2, DSE, CUX1, BCL11B, KCNJ15, TST, POLR3K,
TIMM13, CERK, TM9SF3, MAGEA1, FCN1, FADS3, E2F2, NRN1, LXN, KANK2, DNAJC1, MFSD1, CLINT1, MGP, F13A1, ACO1, POLG2, EEIG1, LTF, ROPN1B, CCNB1, CD19, SSX1, POU2AF1, LTBP3,
ZHX2, RBM34, LTA4H, UBE2I, CD55, WWC3, BHLHE41, CHI3L1, KAZN, DNAJA3, IRF4, DACT1, EGFL6, MCTP1, GPI, ALDH2, SRSF5, CACNA1A, ARMCX6, PLAAT3, TENM3, RETSAT, SLC5A6, HLA-DMB, PAPPA,
PTGDS, LBP, MAGEA12, PDE10A, RAB29, STEAP3, RTRAF, SMAD1, GBP2, BBX, NADK, DHDDS, RBM38, TNFSF4, ITK, NDUFV1, ADAMTS1, AURKB, ROR1, ISL1, GANAB, GCH1, PLAC8, TSPAN13, APOL2,
ADAM10, GABRP, G3BP1, PSAP, FOSB, SOX11, EIF5, KLHDC2, RHOBTB3, TYMP, MAGEA3, NAMPT, OAZ1, LGMN, CITED1, SLC6A8, NFASC, ANXA10, MTCL1, ASS1, ERP29, MUC5AC, GRAMD4, PLXNC1, PPP1R1A,
RRAGD, SOD2, KRT19, PSCA, NCAM1, CADM1, RETREG3, IFI16, CORO1C, LYN, INSIG1, PROM1, ALOX5, GRK5, TBL1X, MNDA, GSTM3, GNA11, CHI3L2, GPATCH8, P3H2, RGS9, PPFIA1, GSPT2, ATP13A3,
TMPRSS11E, KLF2, FPR1, UCHL1, STOM, PDE8B, AKR1B1, EVC, DHRS2, CFD, AMDHD2, TKT, LOX, STXBP1, MET, DDIT3, ATP8A2, PNN, CD40, DKK1, EGR1, TPD52L1, PMP22, EIF2S3, GOLGA8A,
TNFAIP2, RPL36AL, SULT1C2, CIAPIN1, GFPT2, KDELR3, NOC3L, SLC25A37, SCG2, ZBTB18, FKBP11, GNG11, LMO4, TBC1D31, DPP4, XPOT, SRSF6, MCCC1, PSMB7, IL6, MSL1, ADAM12, POU4F1, AKAP12, RAD23B,
PWP1, PKIA, ATG101, U2AF1, ACBD3, SLC35F2, NOTCH2, MAGEA6, ANK2, CHPT1, CHAC1, SRPX, GNAZ, SMCO4, AIM2, KRT7, TNIK, MAGEA11, RUNX3, PAX5

Down-regulated or lower (247):
GLUD1, S100A14, ACTA2, ZG16, DFFA, PELI1, TXN, CCND2, RBBP8, CYTL1, ENC1, GAS6, UBQLN2, SKAP1, KRT5, CCL20, GPM6A, DDX60, CLCA4, EGLN3, CPB1, ESR1, ZIC1, RGCC, CHL1,
RAMP1, VSNL1, SFN, UEVLD, WASHC5, GAS2, JUP, SNRPB, SMC1A, RAPGEF4, LGALS3BP, CTSV, RNASE1, DSC1, LGALS1, DIPK1A, MATN2, CPE, COL4A5, TPPP3, CHST1, HIGD1A, MSLN, KLK5, MT1E,
PLPBP, BCAM, TFF3, MYRIP, GJA1, SYBU, MSMB, HOXB6, SERPINF1, RCAN2, PKM, MAGED2, CFTR, SQLE, CLIC5, PCK1, TMEM14B, PFN2, FGFR3, MAP2K6, THBS1, LRRC17, TACSTD2, FOLR1, PRG2,
LSM1, MDK, PID1, TM4SF1, CRABP2, PTP4A1, ISG15, RBP1, ATP10B, AKR1C2, KLK7, PCNA, NFATC3, DSP, AGRN, PSTPIP2, LYPD1, CD74, CCN2, CD93, TANK, TAGLN, FILIP1L, ZNF91, TSPAN7,
AOC1, KLK11, GTF3A, SDC2, KLK8, CANT1, PRSS8, KLK6, SERPINA5, ANPEP, GIMAP4, LDB3, CALML3, FSCN1, CYP2J2, PALMD, SCGB2A1, RAB25, TNS3, RPN2, A2M, SPRED2, SST, OSBPL1A, DYNC1I2,
KLK10, ECM1, GRIA2, FPR3, NVL, HSD11B2, TOX3, DDHD2, CIT, CLC, TNNC1, DIRAS2, SELENOP, PDGFRA, PLK1, KRT6A, SLC47A1, LAMC2, NETO2, SPRR1B, CXCL14, ACAT2, FABP1, ARL5A, SLC44A4,
SERPINI1, TMEM131, PDGFC, KCTD12, AGT, ST6GAL1, MUC16, ATXN1, LIMS1, HOXB2, USP6NL, IRF6, ITPRID2, TPSAB1, SPON1, PON2, PCSK6, LAPTM4B, PUDP, TGFB1, AKR1C1, ARMCX2, ZBED2, LSM5, F2R,
IFIT1, PYCARD, SPARCL1, PEG10, DEFB1, COXFA4L2, SLC2A4RG, SCNN1A, AQP3, SOX17, TMBIM1, FN1, SELENOW, SEMA3F, METTL5, PHLDA1, KRT2, CKB, CYP1A1, PEG3, PALLD, COL17A1, KRT1, LPAR1, VANGL1,
WT1, SUCLA2, NELL2, GLUD2, KLF10, BBOX1, AGTR1, SERPINB6, PEA15, DKK3, TSPAN12, GPRC5A, ADA2, RBKS, ANXA4, SLC75A1, GASK1B, MT1F, SLC6A1, RNF167, CHN2, ARG1, GRB14, ZMYM2, ERBB4,
CASP10, TAL1, DSG1, HOPX, BPIFA1, CD9, GNG5, TRHDE, ACVR1, VEGFA, FLG, EFCAB14, TXNDC9, SCRG1, MEIS1, SUMO1, MARCKSL1, PLEKHB1, PLPPR1, TSPAN1, DHRS9, AK5
